Organism: Homo sapiens
Source: Enrichr library RNAseq Automatic GEO Signatures Human
Set type: genes differentially expressed between conditions of a GEO RNA-seq study

Up-regulated or higher (250):
ACKR4, ACVR1B, ADAMTS4, ADCY6, ADGRG6, AGPAT4, AK5, AKAP13, AKR1C3, ALDH1A1, ANKS1A, ANTXR2, APH1A, APOD, AR, ARHGAP19, ARHGAP20, ARHGEF3, ARID3A, ARMC9, ASPHD2, ATP10D, ATP2B1, ATP6V0E2, ATP8B2,
B4GALT1, BACE1, BCL7A, BGN, BMP4, BRD4, BST1, BTG1, C11orf24, C1orf21, C1QTNF5, C1QTNF6, CABIN1, CALHM2, CAMK1D, CAMK2D, CASK, CD99L2, CEP164, CEP19, CHMP2B, CHST14, CLDN15, CNPY3, CNTNAP3,
CNTNAP3B, CNTNAP3P2, COL12A1, COL1A2, CPA3, CXCL16, CYB561, CYP26B1, CYP27A1, DACH1, DCBLD1, DLG4, DLL1, DNAH1, DNASE1, DNASE2, DUSP19, EEIG1, EFR3B, EHD3, ELMO1, ENTPD4, ENTPD6, EPHA2, EPS8,
ERI1, ERMP1, FABP4, FAM229B, FAM234B, FAM53B, FER1L4, FGD1, FGFR1, FKBP7, FSTL5, GASK1B, GATA2, GATA3, GCC2, GCNT1, GDF7, GFOD2, GFRA1, GIMAP7, GLT8D1, GLT8D2, GNAI1, GOLIM4, GOLM2,
GPR162, GRAMD1C, GRK2, GSE1, HERC1, HGF, HMOX1, HNRNPUL1, HS6ST1, IDS, IL1R1, IL6R, INPP5D, IQCE, IRGQ, ITGA4, JPH3, JPH4, KCNK6, KCNMB4, KDM6B, KIF26B, KIF3B, KLHL13, KLRG1,
L3MBTL3, LCA5, LDB1, LEPR, LHFPL6, LMLN, LPIN2, LRRC17, MAFB, MAGED1, MATCAP1, MCTP1, MED28, MEST, MFHAS1, MGARP, MGP, MINAR1, MINK1, MLEC, MLLT3, MMP11, MMP14, MMP15, MYO18A,
MYO1E, MYO6, MYORG, NCOA7, NFATC3, NFIX, NLRP1, NPAS2, NRP2, NUDT4, NUPR1, OBSL1, OPN3, OSBPL10, OSGIN2, P3H1, P3H2, P3H4, PAN3, PANK2, PCDH10, PDE3A, PDGFD, PDGFRL, PEG10,
PGAP1, PHF2, PIM1, PIP4K2B, PLPP3, PLSCR4, POGLUT2, POM121, POM121C, POSTN, PPARD, PRAG1, PRDM1, PSKH1, PTCH1, RARA, RASSF9, RCAN1, RECK, RFK, RFTN2, RGS14, RGS2, RNF41, RSPO3,
RTL5, RUNX1T1, SCARA3, SCN8A, SDC2, SEMA4C, SEMA6D, SEMA7A, SERPINH1, SESN2, SESTD1, SHANK1, SLC18B1, SLC25A30, SLC2A12, SLC35A2, SLC40A1, SLC7A8, SNX30, SOCS3, SOCS7, SPATA6, SPIN1, SPIN4, STX6,
SUSD6, SYNE1, SYNGAP1, TCAF1, TCF7L1, TENM3, TGFBR3, THSD7A, TLL1, TMT1A, TMTC1, TNFRSF1B, TRAF4, TSPAN13, TTLL3, USP20, VASH1, VWA5A, WASF1, WASF3, WHRN, ZBED3, ZCCHC24, ZFTA, ZMIZ1

Down-regulated or lower (250):
UBE2Q2, FAABTP, GOLGA1, LMNB1, RWDD2B, RNF6, CCDC6, LRRC8B, MARCHF3, HIPK2, TPM4, HMGA1, C12orf75, PANK3, DCBLD2, SNX5, MAN1A2, GTF3C6, ADGRL2, MAPK1IP1L, SLC39A14, NQO1, CYCS, JAG1, LEPROT,
LARP4, TMX4, SERPINB1, CRKL, CDYL2, MALL, RLIM, ISCA1, BIRC5, DENND5B, API5, RPSA, BNIP3L, GIPC2, CDIPT, ARL1, PURB, SYNJ1, BDP1, KIAA1549, LRRC58, CFL2, MAPRE1, PHF20, SLC4A7,
PTAR1, UHMK1, COBLL1, RNF167, PHLDB2, FBXL13, OSTM1, B4GALT6, UBE2W, PPP3CA, APPL1, DEGS1, YES1, MET, GALNT4, DESI2, BNIP2, BLTP2, VCL, MYL9, LPP, GSTO1, GEMIN4, SMURF2, UQCRQ,
BZW2, NCOA4, USB1, TAGLN2, LOX, GNG12, GNS, TMEM64, DCTN5, TUBB4B, AFAP1, TMEM87B, SMAD3, KLHDC3, HMGN1, SAMD4A, CYTL1, B3GNT5, EMCN, KCTD20, PGK1, CPNE3, SNRPE, PAPPA, CLIC4,
MRPL15, MYO1C, ANO6, ECI2, TMED5, PDZD8, WDFY1, STX2, AIDA, PPP1CC, CALM3, DLST, GMPR2, CTSZ, PRMT6, ADAM10, RRAGC, DDX21, NUDT21, PPARA, XPO4, IPO11, NUDT5, MCCC2, PLIN2,
ZDHHC20, CD274, RNF4, MANEA, PALM2AKAP2, TMEM245, CASP3, POLR2K, SMS, TNFRSF10B, LIMA1, OSBPL8, TLR4, MFSD11, CPPED1, S1PR1, GLCE, TIMP2, TFPI, RBMS2, CDS2, MT1X, BACH1, AKAP12, SLC35B4,
FYCO1, LYPD1, NUCKS1, ANKRD1, PLEKHA8, CDC23, MSRB3, PRKACB, PLD1, KIAA1191, LRRC59, VPS35L, GSKIP, SRXN1, GLE1, TSPAN14, CHCHD3, MAPK6, SPATA18, DYNLT3, LMBR1L, YTHDF3, ATP7A, ASXL2, RALBP1,
NHLRC2, SUSD5, CASC3, EDEM3, SORBS2, OTUD4, PPP1R3B, OGFOD1, ARL2, VPS36, ADAM9, TCEA1, VMA21, CYB5R1, ROBO4, SRPRA, ACER3, SKA2, PRKD3, PSMD5, SLC39A6, SREK1IP1, SELENOT, TMED8, SETD7,
TTL, NME4, RMND5A, PVR, SEC23A, CD2AP, TAF9B, LAPTM4B, IL6ST, STS, PUM2, RIMOC1, BPNT2, TBCD, MTMR2, PAICS, PPP2R5C, EBNA1BP2, RAB6A, MMADHC, BCAT1, FIGNL1, YWHAQ, UBE3C, HINT1,
LRRFIP1, PTGES3, DENND10, SCRN1, CDCP1, GPR4, DNAJB6, AIMP2, CKAP2, MFAP3, RAB5B, MGLL, SPOPL, ITGB1, ZDHHC9, LUZP1, FOXO3, ITPRID2, ZFYVE21, SLCO2A1, GPN1, MGAT5, PPP1CB, NUCLEOLIN, CAP1

Set: Peroxisome Proliferator-Activated Gamma Loss-Of GSE62982 1
Study: GSE62982
